Organism: Homo sapiens
Source: Enrichr library L1000 Kinase and GPCR Perturbations
Set type: genes differentially expressed after knockdown, knockout, mutation or overexpression of the named gene
Resource: https://clue.io/

Up-regulated or higher (300):
ACAD10, ACOT11, ACSL6, ACTL7A, ADAM5, AGBL2, ALDOC, ALOX15, ALOXE3, AMIGO2, ANO1, APOBEC3G, ARHGAP24, ASTE1, BAIAP2, BCCIP, BICRA, BTAF1, C14ORF56, C2orf42, C5AR2, CADPS, CAMKK2, CBLIF, CCAR2,
CCDC71, CCT8L2, CD28, CD40, CDC14A, CDH9, CDK8, CDY1, CGGBP1, CHD2, CHP2, CIITA, CLCN2, CLDN14, CLXN, CNKSR2, CNOT6, CNPY3, CNTLN, CREM, CRYGB, CSF2, CTAGE1, CTAGE9, CTLA4,
CXXC4, CYP11B2, CYP2A13, CYP2A7P1, CYP7A1, DCAF1, DCLK2, DCTN4, DEF6, DGKG, DGLUCY, DIAPH2, DIAPH2-AS1, DOT1L, DRD5, DRICH1, DUSP22, DUSP8, DYM, DZANK1, E2F2, EFNA2, EIF5A2, ENOX2, ENTPD7,
ERCC5, ETV1, FAM114A2, FAM120C, FAM13C, FAM182B, FAM204A, FARS2, FBXL14, FBXW10B, FKBP8, FLJ11710, FLJ20712, FOLH1, FOLH1B, FOXB1, FOXD2, GABARAPL2, GALR2, GHR, GJA9, GLRX, GOLGA6A, GON4L, GPR137,
GPR6, GPR88, GRIK2, GYG1, GYPB, GYPE, H3-4, H3C6, H4C6, HCG4, HECW1, HINFP, HLA-DRB4, HOXA2, HPCAL4, HS3ST3B1, HSD17B3, HTR1D, ICA1, IFT56, IL17A, IL18R1, IL3RA, IQSEC3, ITGB1,
JPH3, KANK1, KATNA1, KCND1, KCNH1, KCNK13, KCNQ1, KCNQ3, KDM6B, KIAA0087, KIAA1654, KLHL18, KLHL25, KLKB1, KLRG1, KRT19P2, KRT35, KRTAP4-7, LCOR, LEMD3, LHFPL6, LHX1, LINC01711, LMAN2, LPAL2,
LPCAT3, LRRC36, LRRN2, LY6G5C, MALT1, MAP3K2, MAPK11, MAPK4, MBTD1, MC3R, MCTP1, MEGF6, MGAT2, MMP17, MMP27, MORC3, MPP2, MRPS15, MSANTD2, MTNR1A, MTRF1, MUC7, MYCNOS, MYL12A, MYO7B,
N4BP2L2-IT2, NCK1, NCS1, NDRG2, NDUFAF5, NFKB2, NKAIN1, NMT1, NPHP1, NTSR2, NUDT7, NUP214, NXF2, OPRD1, OR2J2, OR5I1, OR7E24, OSR2, OTUB1, P2RX2, PACRG, PAX3, PCDH7, PDE1C, PDE6C,
PDGFA, PDX1, PER1, PGK2, PHEX, PKD2L2, PKDREJ, PML, PNLIPRP1, POU3F4, PPP1R2, PPP4R4, PRKAB2, PRND, PSMD4, PTGER1, PTMS, PTPN21, PTPRJ, RAB27A, RAB3GAP1, RAB40A, RAD51B, RADX, RARB,
RBM17, RCBTB1, REEP1, REM1, RGS16, RGS9, RGSL1, RIC8B, RNF17, RNF185, RPA4, RPL11, RPL7, RPS2P45, RPS6, RRP12, RSPH14, RXFP3, RYR2, SETDB1, SHH, SLC16A8, SLC22A7, SLC24A1, SLC25A14,
SLC25A30, SLC35C1, SLC39A9, SLCO5A1, SMAD5-AS1, SMIM2, SMPD3, SORBS3, SOX30, SPATA7, SPICE1, STAT5B, STX2, TAS2R9, TCF4, TCL6, TEX2, TEX41, TFB1M, THAP12, TIGD6, TLL2, TMEM63A, TMPRSS5, TNFAIP3,
TNFRSF25, TRMO, TSGA10, TTC12, TTLL5, TUSC3, UBE2D2, UBXN2B, UCP1, ULBP1, URB1, UTF1, UTP11, VPS50, WASF3, WDR25, WDTC1, WSCD2, ZBBX, ZBTB1, ZC3H7B, ZFYVE9, ZNF254, ZNF83, ZSCAN9

Down-regulated or lower (300):
RFC5 OR10C1 AP1AR ZNF324B ZC3H13 HSPA1L DUSP12 MBOAT7 SDHC NME1 AKAP7 AKAP4 RNASEL LUZP4 STIP1 PRLR FNDC8 PHF20 PHACTR4 CCNK R3HDM2 CEP250 AGPAT2 MLEC PAGR1
NABP1 ABCA12 DOHH CPSF1 PYCR3 NPTX1 PSMB5 ZNF197 PAXIP1 POLDIP2 C1orf105 SLC18A1 THRA PDE11A GDF2 AMELY HSD17B11 RPL22 PPRC1 SLC20A2 SPATA31C2 HYDIN TBX4 SLC7A5 IGF1R
LY6G6E GIGYF2 EXOC6B TINF2 TYMS FANCC SLC38A7 ERC2-IT1 AKAP17A ZNF484 IFIT5 PHC3 MCF2 ATP6V0A4 PRAMEF11 KIR2DL5A ZBTB48 ASF1A PCYT1B API5 PFN1 AAK1 PAK1 UQCR10 DCC
NIPBL OSBPL10 PRR3 ROS1 CDK5 PDE3B PECR MIR622 FAM66D ARHGAP33 SCN2B CYLC1 PLK4 PAGE1 ZNF142 HNRNPU RAB27B MEGF9 PSMB6 AMHR2 ADGRE3 RMI1 TACC1 NCKIPSD KRT7
PHAF1 CDKL5 FXYD6 GP1BA RPS3 IFNA6 FMO5 FSTL4 UNC45A WFDC8 MVB12B PPP1R3D DENND3 ZNF292 CAPN10 NOP56 S100A6 SEMA4F HTR1E RAB40B TNNT2 MRPL12 KIR2DL1 CDCA8 CIAO1
MAP1S SLC27A5 SETD1A ZBTB7C TGOLN2 C1QBP NMNAT2 MAP3K12 KIR3DL3 TOP3A INA NPY2R NME6 FEV CBL TMEM184B KRT37 RBM38 KAZALD1 FAM120A EDA2R RECQL5 MPIG6B BTBD7 NPTXR
FOXO4 CYP1A2 APEX1 SUMO2 SLC5A3 DUSP13B RGN NPEPL1 SIGLEC8 NAA15 AGAP1 FBXO24 ZNF79 GARNL3 ABHD8 KIF5C LUC7L2 YBX3 PTPN12 PLCH1 SMCHD1 ZWINT PYGO1 GFRA2 SIRPB1
DECR2 GPR107 DGKD MED28 MGA ADRA1D CLDN15 CASP2 FANCG MAT2A TRAF3IP3 E2F1 NTRK3 B3GNT2 HMG20A LAMTOR5 TWSG1 CDKL2 CPSF6 STUB1 CEP131 TIMM9 IFIT3 QPRT IGHG1
DPF1 PCDH11X HNRNPD ANKRD34C NOX5 SDHA PRELID3A NAAA LOC157627 ONECUT2 NGB SPN HIF1AN KRT8P12 MRPL41 C5orf22 UNC5C TIMM10B LHX5 PC CACNG5 DOCK2 ITGAL PLEKHM1 CFAP70
UGT8 C22orf31 BRD7P3 TRPV4 GRM7 ANKRD27 CRLF3 TNFRSF1A RAB11FIP3 ZFP64 KIR3DX1 SEMA4G KIFAP3 ADRA1A ZNF282 SUZ12 MKRN3 ABO SMYD5 RAPSN RCHY1 RPN1 OR1F2P RABL3 FAM174C
PAIP1 EXD3 ATP5PO R3HDM1 CD63 SPRYD7 SMAD9 SLC23A2 NKX6-1 RNF32 AFG2B CHAF1A SP1 TXN2 LDHAL6B PTPN6 CENPF PKNOX2 TMEM238L TMSB10 TPRA1 COPA C11orf16 KLHL29 UBQLN3
TCF3 ARSB ZNF41 THTPA UTS2 CREBBP LGALS1 NIN SH2D1A HSD17B8 ERMP1 SMAD6 GLP1R FAT4 HUS1 LATS1 CAD BCL2L2 JPT2 MBIP PIP4K2B CDK19 SYT1 CDK9 TMEM209

Gene list: CIT knockdown 96h A549
